fluvastatin-3032
Homo sapiens, Harmonizome dataset CMAP Signatures of Differentially Expressed Genes for Small Molecules

Set type: small molecule perturbation
Association: gene-small molecule associations by differential expression of gene following small molecule perturbation
Measurement: gene expression by microarray

Increased expression (100):
- ACTN2 (actinin alpha 2)
- AGMAT (agmatinase (putative))
- AMACR (alpha-methylacyl-CoA racemase)
- AP4S1 (adaptor related protein complex 4 subunit sigma 1)
- ARFGEF2 (ARF guanine nucleotide exchange factor 2)
- ARID4B (AT-rich interaction domain 4B)
- CACNB2 (calcium voltage-gated channel auxiliary subunit beta 2)
- CALD1 (caldesmon 1)
- CAV2 (caveolin 2)
- CCDC92 (coiled-coil domain containing 92)
- CD59 (CD59 molecule (CD59 blood group))
- CD6 (CD6 molecule)
- CEMP1 (cementum protein 1)
- COL10A1 (collagen type X alpha 1 chain)
- CTTN (cortactin)
- CYFIP2 (cytoplasmic FMR1 interacting protein 2)
- DCT (dopachrome tautomerase)
- DMD (dystrophin)
- DNASE2 (deoxyribonuclease 2, lysosomal)
- EHD2 (EH domain containing 2)
- EPX (eosinophil peroxidase)
- EPYC (epiphycan)
- EYA3 (EYA transcriptional coactivator and phosphatase 3)
- FER1L4 (fer-1 like family member 4 (pseudogene))
- GABARAPL1 (GABA type A receptor associated protein like 1)
- GABRA1 (gamma-aminobutyric acid type A receptor subunit alpha1)
- GAS2L1 (growth arrest specific 2 like 1)
- GATA6 (GATA binding protein 6)
- GHRHR (growth hormone releasing hormone receptor)
- GPC1 (glypican 1)
- GPR37 (G protein-coupled receptor 37)
- GRIA3 (glutamate ionotropic receptor AMPA type subunit 3)
- GZMM (granzyme M)
- HLA-F (major histocompatibility complex, class I, F)
- HTR4 (5-hydroxytryptamine receptor 4)
- IL2RA (interleukin 2 receptor subunit alpha)
- INE1 (inactivation escape 1)
- INF2 (inverted formin 2)
- KIR2DL2 (killer cell immunoglobulin like receptor, two Ig domains and long cytoplasmic tail 2)
- KLF2 (KLF transcription factor 2)
- KLHL22 (kelch like family member 22)
- L3MBTL1 (L3MBTL histone methyl-lysine binding protein 1)
- LAMA2 (laminin subunit alpha 2)
- LEFTY1 (left-right determination factor 1)
- LZTS1 (leucine zipper tumor suppressor 1)
- MAPK7 (mitogen-activated protein kinase 7)
- MEOX2 (mesenchyme homeobox 2)
- MPP3 (MAGUK p55 scaffold protein 3)
- MX1 (MX dynamin like GTPase 1)
- MYCN (MYCN proto-oncogene, bHLH transcription factor)
- MYH14 (myosin heavy chain 14)
- MYL10 (myosin light chain 10)
- MYRF (myelin regulatory factor)
- NDOR1 (NADPH dependent diflavin oxidoreductase 1)
- NR1I2 (nuclear receptor subfamily 1 group I member 2)
- NR2F2 (nuclear receptor subfamily 2 group F member 2)
- OAS1 (2'-5'-oligoadenylate synthetase 1)
- OAS3 (2'-5'-oligoadenylate synthetase 3)
- OMG (oligodendrocyte myelin glycoprotein)
- OPCML (opioid binding protein/cell adhesion molecule like)
- PLEK2 (pleckstrin 2)
- PSG1 (pregnancy specific beta-1-glycoprotein 1)
- PTMS (parathymosin)
- PTPN13 (protein tyrosine phosphatase non-receptor type 13)
- PYGB (glycogen phosphorylase B)
- RARA (retinoic acid receptor alpha)
- RASSF9 (Ras association domain family member 9)
- RBPMS (RNA binding protein, mRNA processing factor)
- RERE (arginine-glutamic acid dipeptide repeats)
- RFC1 (replication factor C subunit 1)
- ROBO3 (roundabout guidance receptor 3)
- RPL10 (ribosomal protein L10)
- SCIN (scinderin)
- SEZ6L (seizure related 6 homolog like)
- SFRP5 (secreted frizzled related protein 5)
- SGCD (sarcoglycan delta)
- SIGLEC9 (sialic acid binding Ig like lectin 9)
- SIX3 (SIX homeobox 3)
- SLC11A1 (solute carrier family 11 member 1)
- SNPH (syntaphilin)
- SOCS6 (suppressor of cytokine signaling 6)
- SORBS2 (sorbin and SH3 domain containing 2)
- SPARCL1 (SPARC like 1)
- SPSB1 (splA/ryanodine receptor domain and SOCS box containing 1)
- SPTBN5 (spectrin beta, non-erythrocytic 5)
- SRPK3 (SRSF protein kinase 3)
- ST7L (suppression of tumorigenicity 7 like)
- TBC1D1 (TBC1 domain family member 1)
- TCEAL2 (transcription elongation factor A like 2)
- TLX3 (T cell leukemia homeobox 3)
- TNC (tenascin C)
- TRIM10 (tripartite motif containing 10)
- TSKU (tsukushi, small leucine rich proteoglycan)
- TSR3 (TSR3 ribosome maturation factor)
- TTN (titin)
- USP29 (ubiquitin specific peptidase 29)
- YIPF2 (Yip1 domain family member 2)
- ZFHX3 (zinc finger homeobox 3)
- ZNF287 (zinc finger protein 287)
- ZNF407 (zinc finger protein 407)

Decreased expression (98):
SLC20A2, TMEM209, SAV1, PROCR, SLC3A1, TONSL, DPYS, KDM7A, RAPGEFL1, FBXW4P1, MBNL3, MUL1, ACP3, RRP9, TRMT44, H3C2, TEDC2, USP32, NAA80, TBC1D17, APBB1IP, POMZP3, GABRA2, LTB, ZNF696,
SLC35F6, SLC16A4, NINJ2, PMFBP1, DTX2, COL15A1, XPC, C1orf56, FER, GMPPB, GPR68, RCAN3, CCRL2, CMKLR2, CDKL1, CWF19L1, PBOV1, ZNF8, DYRK3, IBSP, ZKSCAN8, NEK11, BSPRY, NOTCH1, RUSC2,
HEMK2, ABCC2, PDZD7, GALNT6, TRPS1, FOSL1, AEN, RPL13P5, TNF, TNNT1, C5AR1, ICAM4, SPATA2L, EGR1, KCNMB1, KRT81, ACTR8, ZNF480, PCK1, KIAA0319L, KLHL36, MFSD11, DUSP2, ZNF225, GABRA4,
PTPN4, TTLL1, BTF3P12, UGGT1, PHACTR1, RASSF1, BTF3P11, CRISPLD2, ADTRP, SLC35F5, ARMC6, SLC17A2, CHAC1, AGPAT4, ARMCX4, CTAGE9, ATP8B2, POM121, EHD3, CDR2L, MAGEH1, TANC2, GJA1
